Organism: Homo sapiens
Source: Enrichr library FANTOM6 lncRNA KD DEGs (part 1 of 2)
Set type: genes differentially expressed after knockdown, knockout, mutation or overexpression of the named gene
Resource: https://fantom.gsc.riken.jp/6/

Up-regulated or higher (2097):
A1BG, ABAT, ABCA2, ABCC1, ABCC2, ABHD12, ABHD13, ABHD16A, ABHD17A, ABHD6, ABL1, ABR, ACADVL, ACD, ACSL3, ACSS1, ACTN4, ACTR2, ACTR3B, ACVR1B, ADAM23, ADAMTS10, ADAMTSL4, ADAMTSL5, ADARB1,
ADCY3, ADCY6, ADCY9, ADD1, ADGRB2, ADISSP, ADK, ADO, ADPGK, ADPRS, AFAP1, AFAP1L1, AFDN, AFG3L1P, AFTPH, AGAP2-AS1, AGBL5, AGER, AGO1, AGPAT2, AGPAT3, AGPAT5, AGPS, AGTRAP, AHCYL1,
AIFM1, AIFM2, AK5, AKAP11, AKNA, AKT1, AKT1S1, AKT2, ALDH1A3, ALDH3A2, ALG1, AMFR, AMIGO1, AMIGO3, AMMECR1, AMOTL1, AMZ2, ANAPC16, ANAPC2, ANAPC4, ANKDD1A, ANKLE2, ANKRD13D, ANKRD16, ANKRD29,
ANKRD40, ANKS1A, ANKS6, AP1AR, AP2M1, AP5B1, APBA1, APBA3, APBB1, API5, APLP1, ARF3, ARF6, ARFIP2, ARFRP1, ARHGAP11A, ARHGAP32, ARHGAP33, ARHGAP39, ARHGEF10, ARHGEF10L, ARHGEF11, ARHGEF18, ARHGEF28, ARHGEF5,
ARID1B, ARID2, ARL1, ARL2, ARL2-SNX15, ARL2BP, ARL4C, ARL5A, ARL5B, ARL6IP1, ARL6IP4, ARL8A, ARPC2, ARPC5L, ARRB2, ARRDC1, ASAP2, ASB1, ASB13, ASB6, ASH1L, ASH2L, ASPHD1, ASPHD2, ATAD2,
ATAD3A, ATE1, ATF6B, ATG101, ATG14, ATG16L2, ATG9A, ATMIN, ATP13A1, ATP13A3, ATP1A1-AS1, ATP5MC1, ATP6AP1, ATP6V0A2, ATP6V0E1, ATP6V1B2, ATP6V1E2, ATP8B2, ATP9A, ATPAF1, ATPAF2, ATRN, ATXN10, ATXN1L, AUP1,
AUTS2, AVL9, AXIN1, AXL, AZIN2, B3GALNT2, B3GALT4, B3GALT6, B3GALT9, B3GNT2, B4GALNT4, B4GALT2, B4GALT5, BAALC, BACE2, BAD, BAIAP2-DT, BAP1, BAX, BBOF1, BBS7, BCAP31, BCAR1, BCKDHB, BCL2L1,
BCL7A, BCL7B, BCL7C, BCLAF3, BCOR, BDH1, BET1L, BEX4, BICD2, BLCAP, BLOC1S4, BLOC1S5, BLOC1S5-TXNDC5, BLTP1, BLTP2, BMAL2, BMI1, BMP2K, BMPR1A, BORCS8, BRCA1, BRD3OS, BRD4, BRMS1L, BSG,
BTBD3, BTBD6, BTBD7, BTBD9, BUB1B, C11orf68, C12orf43, C18orf54, C19orf12, C19orf47, C1orf159, C1orf35, C1QTNF5, C2CD2, C7orf25, C8orf82, CAB39, CABLES1, CACFD1, CACNB1, CALM3, CAMKK2, CAMTA1, CAPN1, CAPN10,
CAPN15, CAPN7, CAPNS1, CAPRIN2, CARD10, CARM1, CASC2, CASD1, CASKIN2, CASP6, CASP8AP2, CATSPER2, CATSPER2P1, CAV2, CAVIN3, CBFB, CBR1, CBX2, CBY1, CC2D1A, CC2D1B, CCDC107, CCDC117, CCDC124, CCDC136,
CCDC137, CCDC149, CCDC47, CCDC71L, CCDC82, CCDC91, CCDC97, CCM2, CCNG2, CCNY, CCNYL1, CCSAP, CCSER2, CD248, CD276, CD320, CD82, CDAN1, CDC14A, CDC16, CDC34, CDC42BPB, CDC42EP1, CDC42SE2, CDC6,
CDC73, CDCA2, CDCA4, CDCA7L, CDCP1, CDH24, CDHR3, CDK10, CDK19, CDK4, CDK9, CDKN2A, CDKN2D, CEBPG, CENPV, CENPX, CEP104, CEP120, CEP78, CERK, CEROX1, CERS1, CERS5, CERS6, CES2,
CFAP263, CFAP97, CFB, CHD3, CHFR, CHKB, CHKB-CPT1B, CHKB-DT, CHLSN, CHMP4A, CHMP4B, CHMP6, CHPF, CHPT1, CHST12, CHTF18, CIART, CIB1, CIB2, CIC, CITED4, CIZ1, CLASP2, CLCN6, CLDND1,
CLDND2, CLEC11A, CLIC1, CLINT1, CLIP2, CLIP4, CLK2, CLK3, CLN5, CLN8-AS1, CLPB, CLPTM1, CLPTM1L, CLPX, CLU, CMAS, CMTM4, CMTM7, CNDP2, CNIH2, CNKSR3, CNNM3, CNOT11, CNOT6, CNPPD1,
CNPY2, CNTN3, CNTNAP1, CNTROB, COA5, COG4, COL4A5, COL5A1, COMMD7, COMT, COPA, COPS6, COQ2, COQ3, COQ5, COQ8A, COQ8B, CPD, CPLANE2, CPNE2, CPNE7, CPSF4, CPTP, CRACR2A, CRAMP1,
CRAT, CREB1, CREB3, CRELD2, CRIM1, CROCCP2, CROCCP3, CRTC2, CRYZL2P, CSGALNACT2, CSNK1E, CSNK1G2, CSRNP1, CSRP1-AS1, CTBP1, CTDP1-DT, CTDSPL, CTNNBL1, CTSA, CTSF, CTSZ, CTXN1, CUL9, CWC27, CYB5R1,
CYB5R3, CYB5R4, CYC1, CYS1, CYTH1, D2HGDH, DACT3, DAG1, DAPK3, DAZAP1, DBNL, DCAF1, DCAF10, DCAF15, DCAF16, DCAF5, DCBLD1, DCHS1, DCTN1, DCUN1D3, DCXR, DDHD1, DDX1, DDX42, DDX51,
DDX55, DDX59, DEAF1, DEDD, DENND11, DENND1A, DENND2A, DENND3, DENND4B, DENND5A, DENND5B, DENND6A, DENR, DET1, DEXI, DGKQ, DGKZ, DHCR24, DHCR7, DHRS13, DHRS7, DHRSX, DHX29, DIAPH1, DIAPH2,
DICER1, DIP2B, DIP2C, DIRAS1, DISC1, DLAT, DLG1, DLG5, DMPK, DMWD, DNAAF2, DNAAF5, DNAJA3, DNAJB9, DNAJC10, DNAJC11, DNAJC25, DNAJC4, DNLZ, DNM1, DNM2, DNMT3A, DNPEP, DNPH1, DNTTIP1,
DOCK5, DOCK9, DOLK, DORIP1, DPP7, DPY19L4, DRAP1, DTNB, DTNBP1, DTYMK, DUS1L, DUSP12, DUSP18, DUSP23, DUSP5, DUSP7, DVL1, DVL3, DYNC1LI2, DYNC2I1, DYNC2I2, DYNLL2, DYRK2, DYRK3, DZANK1,
DZIP1, EBNA1BP2, EBPL, ECE1, EDC3, EDC4, EEFSEC, EEIG2, EFCAB11, EFCAB13, EFCAB14, EFHD2, EFL1, EGFL7, EGLN2, EHBP1, EHD3, EHD4, EHMT2, EI24, EIF2AK1, EIF2AK4, EIF2B4, EIF2B5, EIF2S1,
EIF3B, EIF4E3, EIF4EBP2, EIF4ENIF1, EIF5A, EIF5B, ELK4, ELL, ELMO2, ELOVL6, EMC10, EMC7, EMC9, EMILIN2, ENAH, ENOSF1, ENPP1, ENTPD4, ENTPD6, ENTPD7, ENTR1, EPB41L1, ERF, ERG28, ERI2,
ERI3, ERLIN1, ERMP1, ERO1A, ERRFI1, ESYT2, ETFB, ETHE1, ETS1, EVA1B, EVC, EVC2, EVI5, EVI5L, EXOC6B, EXOC7, EXOSC4, FAAP20, FADS2, FADS3, FAH, FAM117A, FAM120AOS, FAM120B, FAM131A,
FAM149A, FAM156B, FAM162B, FAM168B, FAM171A1, FAM171A2, FAM199X, FAM20B, FAM219B, FAM228B, FAM241A, FAM3C, FAM43A, FAM86DP, FAM89A, FAM89B, FAN1, FANCA, FANCB, FARP2, FASTK, FBLIM1, FBLN2, FBXL15, FBXL7,
FBXO21, FBXO22, FBXO30, FBXO46, FBXW2, FBXW4, FBXW5, FBXW8, FES, FEZ2, FGF14-AS2, FHOD1, FIBCD1, FICD, FITM2, FKBP1B, FKBP2, FKBP5, FKBP8, FKBP9, FLOT2, FLYWCH1, FMR1, FN3KRP, FNDC10,
FNDC4, FOXF2, FOXK2, FOXO3, FOXP4, FOXQ1, FOXRED2, FRA10AC1, FRMD8, FRS3, FSD1, FSD1L, FUBP3, FUCA2, FXR2, FZD8, FZR1, G0S2, G3BP1, GABBR1, GAK, GALK1, GALNS, GALNT10, GALNT11,
GALNT4, GAP43, GAS2L1, GATA2, GATC, GCAT, GCNT1, GCSH, GDAP1, GDPD5, GET3, GFPT2, GFUS, GGA1, GIPC1, GIT1, GJC1, GK5, GLIS1, GLRX5, GLT8D1, GLTP, GMCL1, GMIP, GMPPA,
GMPPB, GNA11, GNA12, GNAI1, GNAI2, GNAQ, GNAS-AS1, GNAZ, GNB1, GNPTAB, GNPTG, GOLGA1, GOLGB1, GOLM1, GON7, GORASP1, GORASP2, GPAA1, GPHRA, GPHRB, GPR108, GPR153, GPR161, GPR180, GPR3,
GPR68, GPRASP2, GPRIN1, GPS1, GPSM1, GPT2, GRAMD4, GRB10, GRIA3, GRK2, GRK3, GRK6, GRN, GSK3A, GSS, GSTO1, GTF3C1, GTF3C4, GUK1, GUSB, GYG2P1, H1-0, H2AZ2, H6PD, HAAO,
HACD1, HACD2, HACD3, HAGHL, HAPSTR1, HARS1, HAUS3, HAUS5, HAUS7, HBS1L, HCCS, HDAC5, HDGFL3, HDHD2, HDHD5, HEBP2, HECTD4, HERC6, HERPUD1, HES6, HEXB, HEXIM2, HIF1AN, HINT2, HIP1,
HIP1R, HIPK1, HJURP, HLCS, HMCES, HMOX2, HNRNPAB, HNRNPL, HNRNPUL2, HOMER3, HOMEZ, HOOK2, HOOK3, HOXD13, HPS1, HPS3, HS2ST1, HS3ST3A1, HS6ST1, HSD11B1L, HSD17B10, HSD3B7, HSF1, HSP90B1, HSPG2,
HTRA2, HYAL2, HYCC1, HYOU1, HYPK, ID4, IDH3A, IDNK, IDS, IFT27, IFT54, IGDCC4, IGF2BP2, IGFBP2, IKBIP, IL10RB, IL13RA1, IL17RD, IL1R1, IL27RA, IL4I1, IL4R, ILRUN, IMPACT, INAFM1,
INAFM2, ING2, INPP4A, INSIG1, INSIG2, INTS1, INTS6-AS1, IPO8, IPO9, IQCC, IQCE, IQCN, IQGAP3, IQSEC1, IQSEC2, IRF2BP1, ISCA2, ISCU, ISG20, ISOC1, ITFG1, ITGA5, ITGA9-AS1, ITGB1BP1, ITGB3,
ITGB5, ITM2C, ITPKC, ITSN1, JAK1, JCAD, JDP2, JHY, JMJD8, JRKL, JUNB, JUND, KAT14, KAT5, KAT6B, KAZN, KCMF1, KCNG1, KCNIP3, KCTD13, KCTD17, KCTD18, KCTD2, KCTD3, KCTD5,
KCTD9, KDELR3, KDM3A, KDM3B, KHDRBS3, KIAA0930, KIAA1671, KIAA2013, KIF16B, KIF18B, KIF1C, KIF27, KIFC3, KLF3, KLHDC1, KLHDC10, KLHL27, KLHL5, KLHL8, KMT2A, KMT2B, KMT2C, KPNA1, KPTN, KRT80,
L1CAM, LAGE3, LAMA5, LAMC1, LAPTM4B, LARP1, LAS1L, LBHD1, LCOR, LDLRAD3, LFNG, LHPP, LIAT1, LIFR, LINC00472, LINC01278, LINC02609, LINC02762, LIPE, LMAN2, LMLN, LOC100130207, LOC100130370, LOC100134368, LOC100288637,
LOC102723728, LOC124904942, LOC728554, LOC730101, LONRF1, LRCH3, LRP10, LRP3, LRP5, LRP8, LRRC1, LRRC14, LRRC20, LRRC3, LRRC41, LRRC45, LRRC56, LRRC58, LRRC59, LRRC75B, LRRC8A, LRRC8B, LRRFIP1, LRRK2, LSM14A,
LSM4, LSS, LTO1, LUC7L2, LYPD6, LYSMD4, LZTS2, LZTS3, MACF1, MACROH2A1, MAD2L2, MADD, MAFF, MAFK, MAN1B1, MAN2A2, MANF, MAP1S, MAP3K10, MAP3K11, MAP3K14, MAP3K3, MAP3K7, MAP4K2, MAP4K3,
MAP4K4, MAP6D1, MAP7D1, MAPK11, MAPK12, MAPK3, MAPK8IP1P1, MAPK8IP3, MAPK9, MAPKAP1, MAPKAPK2, MAPKAPK5, MARCHF2, MARCHF8, MARF1, MARK2, MARVELD1, MAST3, MAT2B, MATN2, MBD1, MBD2, MBD3, MBD6, MBTPS2,
MCAT, MCUB, MEA1, MEAF6, MECR, MED10, MED15, MED4, MEF2B, MEG3, MEGF9, MELTF-AS1, MEMO1, MEN1, MET, METRN, MFHAS1, MFSD12, MFSD6, MGAT1, MGAT5B, MICALL1, MICALL2, MICOS10-NBL1, MICOS13,
MIEN1, MIMS1, MINK1, MIPEP, MIR152, MIR222, MIR301B, MIR3677HG, MIR4514, MIR638, MKI67, MKNK2, MLF2, MLLT1, MLYCD, MMD, MMP17, MNAT1, MOB3A, MOGS, MORC2, MORF4L1, MOSMO, MOSPD3, MOXD1,
MPHOSPH8, MPND, MPZL1, MRAS, MRGBP, MRI1, MRPL20-AS1, MRPL37, MRPL38, MRPL41, MRPS15, MRPS34, MRPS7, MSI2, MSRB2, MSX1, MTA2, MTCH1, MTCL1, MTCL2, MTCO1P12, MTCO1P40, MTCO2P12, MTCO3P12, MTF2,
MTFR1L, MTHFS, MTHFSD, MTMR1, MTMR14, MTOR, MTRNR2L12, MUC20, MVK, MXD4, MYBL1, MYC, MYCBP2, MYDGF, MYO1C, MYO5A, MYO9A, MYO9B, NAB1, NACAD, NACC1, NADK, NADK2, NAGLU, NANS,
NAPB, NAPRT, NAXE, NBPF1, NCAPG, NCAPG2, NCBP3, NCK2, NCKAP1, NCOA6, NDEL1, NDUFA6-DT, NDUFA8, NDUFAF6, NDUFB7, NDUFS3, NEAT1, NECTIN2, NEIL2, NELFB, NELFCD, NEMP1, NENF, NEO1, NEU1,
NEURL4, NFATC2IP, NFKBIB, NFRKB, NIBAN2, NID1, NID2, NIN, NINJ1, NIPA1, NKIRAS2, NKRF, NMRK1, NOC2L, NOC2LP1, NOC4L, NOL7, NOMO1, NOMO3, NPIPB5, NPLOC4, NPR2, NPTX1, NR4A1, NRBP1,
NRBP2, NRDC, NRIP3, NRSN2, NSD1, NSD3, NSMF, NT5C3B, NT5DC2, NT5M, NTAN1, NTHL1, NTM, NTN4, NUBP2, NUDC, NUDT16L1, NUDT22, NUDT3, NUP160, NUP188, NUP62, NUS1, NXN, NXT1,
NYNRIN, OAF, OCLN, OGA, OLFML2A, OPN3, ORAI2, OSBP, OSBPL10, OSBPL11, OSBPL1A, OSGIN2, OSR2, OSTM1, OTUD1, OXLD1, OXSR1, P2RX4, P3H4, P4HA1, P4HA2, P4HA3, PAAF1, PABPN1, PACS1,
PACS2, PACSIN2, PACSIN3, PAFAH1B1, PAIP1, PAK1, PAK3, PALS2, PANK2, PANX1, PAQR3, PAQR7, PAQR8, PARD3, PARD6G, PARL, PARP6, PARS2, PATJ, PAXBP1, PAXIP1, PAXIP1-DT, PBRM1, PCBD1, PCGF1,
PCGF6, PCIF1, PCLO, PCM1, PCYOX1, PCYT2, PDAP1, PDE8A, PDE9A, PDHX, PDIA4, PDIA5, PDIA6, PDP1, PDPK1, PDRG1, PDS5A, PDXK, PDXP, PDZD8, PECR, PEDS1-UBE2V1, PELI3, PELP1, PER2,
PER3, PET117, PEX1, PEX26, PEX5, PFDN2, PFKFB3, PGAM5, PGAP3, PGAP6, PGM5, PGP, PGRMC2, PHC1, PHETA2, PHF10, PHF20L1, PHF23, PHKA1, PHLDA3, PHLPP2, PHOSPHO2, PHOSPHO2-KLHL23, PHRF1, PI4K2A,
PI4KA, PIAS4, PIEZO1, PIGH, PIGQ, PIGS, PIGX, PIK3CA, PIK3CB, PIK3R1, PIK3R2, PIM3, PINK1, PIP4K2A, PIP4P1, PIP5K1C, PITPNA, PITPNB, PITPNM1, PITRM1, PITX1, PKDCC, PKN1, PKN3, PKP3,
PKP4, PLA2G12A, PLA2R1, PLBD2, PLCB3, PLCL2, PLD3, PLEK2, PLEKHA4, PLEKHA8P1, PLEKHF1, PLEKHF2, PLEKHJ1, PLEKHM2, PLEKHO1, PLK1, PLPBP, PLPP1, PLPP4, PLPP7, PLXNA1, PLXNA3, PM20D2, PMPCA, PNKD,
PNPLA3, PODNL1, POGK, POLD1, POLG, POLI, POLN, POLR1C, POLR3H, POMGNT1, POMGNT2, POMK, POMT1, POMT2, POPDC3, PPARA, PPFIBP1, PPM1A, PPM1F, PPP1CA, PPP1CC, PPP1R11, PPP1R12C, PPP1R13B, PPP1R14B,
PPP1R16A, PPP1R21, PPP1R26, PPP1R35, PPP1R37, PPP2CB, PPP2R5A, PPP3CA, PPP4C, PPP4R2, PPP6R1, PPRC1, PRADC1, PRDM4, PRDX5, PRELID1P1, PRELID2, PREX1, PRKAA2, PRKACA, PRKAR2A, PRKAR2B, PRKCE, PRKCI, PRKDC,
PRMT2IP, PRMT5, PRMT6, PRR7, PRRX2, PRSS23, PRXL2B, PSMD1, PSMD12, PSMD2, PSME4, PSMG4, PTGER1, PTGES2, PTOV1-AS1, PTP4A2, PTPDC1, PTPMT1, PTPN11, PTPN12, PTPRF, PTPRJ, PTPRM, PTPRN, PTPRS,
PTPRU, PTTG1IP, PURA, PURB, PWWP2A, PWWP2B, PXK, PXMP2, PXYLP1, PYCARD, PYCR1, PYCR3, QKI, QPCT, QTMAN, RAB12, RAB15, RAB22A, RAB28, RAB31, RAB32, RAB3IL1, RAB40C, RAB43, RAB4B,
RABGAP1L, RABGEF1, RABL2A, RABL2B, RABL6, RACGAP1, RAD9A, RANBP10, RAP1A, RAPGEF1, RASA3, RASIP1, RASL12, RASSF3, RASSF7, RAVER2, RBBP7, RBFA, RBL1, RBM27, RBM42, RBM48, RBSN, RC3H1, RCE1,
RCOR1, RDH14, RECK, RECQL4, REL, RELCH, REPIN1, REST, RETREG3, REV1, REXO1, REXO2, RFX7, RGCC, RGS12, RGS19, RGS7, RHBDD2, RHBDD3, RHBDF2, RHOQ, RHOT1, RHOT2, RIC8A, RIC8B,
RILPL1, RIMKLB, RIPK1, RLF, RLIG1, RMI2, RMND5B, RNA5SP283, RNASET2, RND2, RNF103-CHMP3, RNF11, RNF114, RNF121, RNF130, RNF144A, RNF146, RNF152, RNF157, RNF166, RNF215, RNF38, RNPEP, ROCK2, ROR1,
ROR2, RP9, RPAP1, RPL23AP82, RPP38, RPRD1A, RPS6KA4, RPS6KA5, RPS6KB2, RPUSD1, RRAGC, RRAS, RRP1, RRP9, RTF1, RTKN, RTN2, RUBCN, RUSC1-AS1, RUSF1, RWDD1, RWDD2A, RYK, SACS, SAE1,
SAMD4B, SAMD8, SAP130, SAP30L, SBF1, SCAF1, SCARA3, SCCPDH, SCN1B, SCRIB, SCUBE2, SDC3, SDF2L1, SDHA, SDHAP1, SDSL, SEC11C, SEC61A1, SEC61A2, SEC63, SEL1L, SEL1L3, SELENON, SELENOS, SEMA4F,
SENP3, SENP5, SEPTIN11, SEPTIN5, SERAC1, SERINC2, SET, SETD1A, SETD2, SETD3, SETX, SFT2D1, SFT2D2, SGMS2, SGPL1, SGPP1, SGSM2, SGSM3, SH2D5, SH3BP1, SH3BP2, SH3GL1, SH3GLB2, SHANK1, SHARPIN,
SHF, SHFL, SHISAL1, SHKBP1, SHPK, SIAH2, SIGMAR1, SIN3B, SIPA1, SIPA1L2, SIRT1, SIRT3, SIRT7, SIX2, SKI, SKIC2, SLAIN2, SLC12A2-DT, SLC12A4, SLC15A4, SLC16A2, SLC16A3, SLC19A1, SLC19A2, SLC22A15,
SLC24A3, SLC25A11, SLC25A15, SLC25A22, SLC25A23, SLC25A28, SLC25A4, SLC25A43, SLC25A46, SLC26A11, SLC26A6, SLC27A1, SLC27A4, SLC29A4, SLC2A13, SLC2A4RG, SLC2A6, SLC31A1, SLC35A3, SLC35B2, SLC35C1, SLC35D2, SLC35D4, SLC35E1, SLC35E3,
SLC35F5, SLC35G1, SLC36A1, SLC36A4, SLC37A3, SLC38A10, SLC38A6, SLC39A11, SLC39A13, SLC39A3, SLC41A2, SLC43A3, SLC44A2, SLC4A2, SLC4A3, SLC52A2, SLC61A1, SLC66A2, SLC66A3, SLC67A2, SLC75A1, SLC7A5, SLC8B1, SLC9A5, SLC9A6,
SLC9A7, SLC9D1, SLCO3A1, SLK, SMARCC1, SMARCD2, SMDT1, SMG7, SMIM12, SMIM15, SMIM29, SMPD1, SMURF1, SMYD3, SMYD4, SNAI3-AS1, SNAP29, SNAPC4, SNCA, SNF8, SNHG22, SNHG7, SNN, SNORD114-20, SNORD97,
SNRNP25, SNRNP40, SNRPA1, SNTA1, SNTB2, SNX1, SNX13, SNX14, SNX18, SNX25, SNX30, SNX4, SNX7, SNX8, SOCS4, SOX12, SP100, SP140L, SP2, SPACA6, SPAG16, SPART, SPATA2L, SPATS2, SPCS2,
SPEN, SPIN1, SPINDOC, SPIRE1, SPIRE2, SPOPL, SPOUT1, SPR, SPRED3, SPRING1, SPRYD3, SPRYD7, SQLE, SRA1, SREBF2, SRI, SRP68, SRRM2, SRSF9, SRXN1, SSBP4, SSH3, SSX2IP, ST6GALNAC2, ST6GALNAC6,
STARD3, STAT5B, STEAP2, STIM1, STIMATE, STIMATE-MUSTN1, STIP1, STK11, STK17A, STK25, STK40, STN1, STOML2, STRBP, STRN, STUB1, STX10, STX18, STX2, STX4, STX7, STXBP1, STXBP5, SUCO, SUDS3,
SUGP2, SUPT16H, SUPT20H, SUPT5H, SURF1, SURF4, SVBP, SWAP70, SYAP1, SYDE1, SYMPK, SYNGR1, SYNM, SYPL1P2, SZT2, TACC1, TADA1, TADA2B, TADA3, TAF4, TAF4B, TAF5L, TANC1, TANC2, TAOK2,
TARBP1, TARBP2, TATDN2, TBC1D10A, TBC1D10B, TBC1D13, TBC1D22A, TBC1D25, TBC1D2B, TBC1D8, TBC1D8B, TBC1D9, TBC1D9B, TBCB, TBKBP1, TCEA1, TCEA2, TCEAL3, TCERG1, TCF3, TCF7L1, TCOF1, TCTN1, TDRD7, TDRP,
TEAD2, TEDC2-AS1, TEF, TERF2, TEX10, TEX261, TEX264, TFE3, TFEB, TGFBR1, TGFBRAP1, THAP11, THAP4, THEM6, THOC3, THOP1, THRAP3, TICAM1, TIMCC, TIMELESS, TJP1, TJP2, TLCD2, TLE5, TLN1,
TLN2, TM7SF3, TM9SF1, TM9SF3, TMCC1, TMED4, TMED9, TMEM121, TMEM127, TMEM131L, TMEM132A, TMEM134, TMEM164, TMEM170B, TMEM183A, TMEM200B, TMEM203, TMEM214, TMEM219, TMEM223, TMEM238, TMEM250, TMEM255B, TMEM259, TMEM260,
TMEM268, TMEM54, TMEM64, TMEM94, TMEM9B, TMUB1, TNFRSF12A, TNFRSF1B, TNFRSF6B, TNFSF12, TNFSF12-TNFSF13, TNIP1, TNK2, TOLLIP, TOMM40, TOP2A, TOP6BL, TOR1A, TOX4, TP53I13, TPBG, TPCN1, TPCN2, TPGS2, TPM3,
TPRG1L, TPST1, TPX2, TRADD, TRAF4, TRAM1, TRAM2, TRAM2-AS1, TRAPPC10, TRAPPC11, TRAPPC3, TREX2, TRIB3, TRIM14, TRIM24, TRIM3, TRIM33, TRIM44, TRIM62, TRIM7, TRIOBP, TRIP10, TRIP12, TRIP13, TRIR,
TRMT10B, TRMT44, TRMT6, TRMU, TRPC4AP, TRPM4, TRPV4, TRRAP, TSC22D4, TSHZ3, TSKU, TSLIG3B, TSNARE1, TSPAN15, TSPAN17, TSPAN4, TSR3, TSSC4, TSSK3, TTBK2, TTC3, TTC39C, TTC7B, TTL, TTLL1,
TTLL12, TTYH3, TUBG1, TULP4, TUSC1, TUSC2, TWF2-DT, TWNK, TXNDC11, TXNDC5, TYRO3, UBA5, UBAC1, UBE2D2, UBE2D4, UBE2F, UBE2F-SCLY, UBE2H, UBE2I, UBE2M, UBE2Q1, UBE2S, UBE2Z, UBL4A, UBP1,
UBQLN1, UBQLN4, UBR7, UBTD1, UBTD2, UBXN2A, UBXN4, UCHL5, UCK1, UGDH, ULK2, ULK3, UNC50, UNC5B, UNC93B1, UPF2, URB1-DT, URGCP, URGCP-MRPS24, URI1, UROS, USE1, USF3, USO1, USP12,
USP21, USP24, USP31, USP32, USP33, USP36, USP39, USP4, USP42, USP47, USP48, USP5, USPL1, UTP4, UVSSA, VAPA, VASH1, VASN, VAV2, VAX2, VCPIP1, VEGFA, VEGFB, VHL, VKORC1L1,
VMA22, VOPP1, VPS26A, VPS33A, VPS37A, VPS37B, VPS37C, VPS37D, VPS41, VPS53, VPS54, VPS72, WAC, WAPL, WASF2, WASHC2A, WASHC2C, WASHC2FP, WASHC5, WBP1, WDR27, WDR4, WDR62, WDTC1, WHRN

Gene list: AC092295.7-ASO_G0233527_02-DEGs
